Tolimidone
Homo sapiens, Enrichr library LINCS L1000 Chem Pert Consensus Sigs

Set type: genes differentially expressed after treatment with a drug or compound
Resource: https://maayanlab.cloud/sigcom-lincs/#/Download

Up-regulated or higher (243):
ABCB9, ABCC4, ABCG1, ADA, ADAMTS1, ADH1B, ADI1, AHSG, AIM2, AK1, AKR1C2, AMBP, AMIGO2, APMAP, APOA2, APOC1, AQP3, ARHGEF10, ASPN, ASRGL1, ASXL2, ATP1B3, AXL, BANP, BCHE,
BTN3A2, C2, C3, C4BPA, CA2, CALR, CARMIL1, CAVIN1, CBS, CCDC86, CCL4, CCL5, CCL8, CCNL2, CD2, CD40, CD7, CD8A, CD99, CDA, CEACAM6, CENPU, CHST15, CKB, CNPY3,
COBLL1, COL5A1, COLEC12, CP, CPB2, CPM, CPVL, CST6, CTPS1, CTSV, CXCL2, CXCL9, DAPK1, DBN1, DCLK1, DDX3Y, DDX56, DEFB1, DEGS1, DHCR24, DNAJA3, DNAJB6, DUS1L, EIF1AY, EIF3B,
ELAC2, ELN, ELOA, EMP3, EPHX1, F2, FABP5, FASTKD1, FBXO9, FGB, FGFR4, FKBP11, FUS, FXYD2, GAL, GGA1, GLS, GNLY, GNMT, GRB7, GUCY1A1, GZMA, GZMB, GZMH, GZMK,
HACD1, HNRNPAB, HOMER2, HPSE, HSD17B6, HSPB8, IDO1, IFI44L, IFRD2, IGFBP1, IL2RB, IL6R, INPP5A, IPO9, JMJD6, KCNK3, KDM5D, KIF5B, KLRK1, KYNU, LAMB1, LAPTM4B, LEPROTL1, LGR5, LRRC15,
LSM4, MAEA, MBP, MCM3, MCM5, MEA1, MED1, MET, METTL17, MFAP5, MICALL1, MLXIP, MMP11, MMP7, MOCOS, MPP1, MRPL12, MRPS2, MYO1B, NADK, NAP1L4, NAPA, NELFE, NFATC3, NFATC4,
NME4, NNMT, NOS3, NPY, NR4A2, NUAK1, NUDT9, NVL, P3H2, PGGHG, PIEZO1, PIEZO2, PIGG, PILRB, PLAC8, PLCXD1, PNKP, PON3, PRF1, PRKAR2B, PRKCB, PRKCH, PRKCQ, PROM1, PSMB6,
PSMD3, PSME4, PTGES, PTGES2, PTP4A3, PTS, PXN, PYGL, QDPR, QPRT, RARRES2, RCAN2, REEP1, RER1, RGS1, RPS4Y1, RPS6KA5, RTN4, RUVBL1, S100A2, S100A8, S100A9, SCGB1D2, SCGN, SDC2,
SERPIND1, SIK1, SLAMF7, SLC19A1, SLC1A3, SLC20A1, SLC26A2, SLCO4A1, SLPI, SMAD1, SMARCA1, SNAP25, SNF8, SOWAHC, SPEN, SPRY1, SRM, SRRT, SRSF7, ST3GAL6, STARD7, STAT4, STOM, STUB1, TGFB1,
TGFBI, TGM2, TIMM8B, TIMP3, TK1, TLR4, TMEM45A, TPST2, TSEN2, TSPAN13, TUBA4A, UAP1, VPS37B, XCL1, ZBTB20, ZC3HAV1, ZNF331, ZWINT

Down-regulated or lower (240):
ACVR1, ADAM9, ADGRL2, ADIRF, ADM, ADRB2, AGR2, AKAP12, AKT3, ALCAM, ANXA1, ANXA6, AOC1, AP3S1, APH1A, ARHGEF40, ARMCX1, ARMCX2, ARNT2, ATP1A2, ATP5MC2, ATP8B1, ATP8B4, BACH2, BCL3,
BHLHE41, BLNK, CAMK2N1, CAMLG, CAST, CCNG1, CCNG2, CCNI, CD302, CDK14, CHGB, CLDN7, COCH, COG7, COL15A1, COX7A2L, COXFA4L2, CRABP1, CREB3L1, CRYBG1, DACH1, DDHD2, DHRS2, DHRS7, DIP2C,
DLK1, DLST, DMBT1, DPYSL2, E2F2, EDN3, EIF2S3, EIF3F, EIF3H, EIF4B, ENTPD1, ERGIC3, ERLIN2, ESD, F2RL1, F3, FAM131A, FAM13A, FAM3C, FBN2, FCGBP, FGF13, FMO1, FNTA, FXR1,
GALC, GDI2, GNAI1, GPR137B, HEY2, HGF, HHEX, HILPDA, HIRA, HLA-DRA, HMOX1, HOPX, HSPA8, IFI27, IFT52, IGBP1, IGFBP5, IGFBP6, IKZF1, IL1B, IL33R, IMPDH2, IPO7, ITM2C, KCNJ16,
KDM3A, KLF4, KLHL24, KLK11, KYAT3, LARP6, LGALS1, LGALS3, LMO4, LPAR1, LRP2, LRRN3, LTBP1, LXN, MARCKSL1, MATN2, MDFIC, MDK, MEIS1, MKNK2, MME, MMP3, MNAT1, MPO, MSMB,
MSRA, MT1E, MT1F, MT1G, MT1H, MT1HL1, MT1X, MT2A, MTMR11, MUC2, MYH11, NDRG1, NEBL, NFKBIE, NLGN1, NOP53, NSDHL, OLFM4, OPTN, PAK1, PCP4, PCSK1N, PDGFC, PEG3, PELI2,
PFDN5, PHLDA1, PHYH, PLCB3, PNMA8A, POLR1D, POSTN, PPP1R13B, PPP3CA, PSIP1, PTEN, PTGER4, PTHLH, PTN, R3HDM2, RAB11FIP1, RAD23B, RAP2A, RASSF2, RGS13, RGS17, RGS5, RNASE2, RPL14, RPL26,
RPL29, RPL35A, RPL36, RPS5, RPS6KA2, RSL1D1, RTCA, S100A11, S100A12, SCN3A, SCUBE2, SELE, SERPINA1, SERPINB2, SH3YL1, SLC14A1, SLC17A5, SLC25A6, SLC2A5, SLC67A1, SLC6A8, SMAP1, SNCA, SPARCL1, SPATA2L,
SPINK4, SPINT1, SQSTM1, STAB1, STAR, STX7, SWAP70, TACSTD2, TCEA1, TENM1, TFF1, TFF3, TFPI, TGFB3, THBS4, TIMM9, TKT, TMEM176A, TMEM176B, TNIP1, TNKS2, TOX, TPBG, TRAF4, TRIM22,
TTC39A, TUBB2A, UQCRC2, UST, VIPAS39, VWF, WFDC1, XYLT1, YME1L1, ZFAND1, ZNF264, ZNF277, ZNF423, ZNF652, ZNF91
